# Pax3 Knock-in mouse GSE11400 sample 625

Organism: Mus musculus
Source: Enrichr library Gene Perturbations from GEO
Set type: genes differentially expressed after knockdown, knockout, mutation or overexpression of the named gene
Resource: http://www.ncbi.nlm.nih.gov/geo/

Up-regulated or higher (264):
6820431F20Rik, 9530086O07Rik, Ackr3, Actb, Actg1, Adat2, Adgra2, Ahcy, Aimp1, Ajuba, Akirin2, Akr1a1, Anxa1, Anxa3, Aplnr, Arl6ip5, Atp5f1b, Atp5mk, AY036118, Basp1, BC094435, Bivm, Bmp4, Bpifa1, C1qtnf3,
Cald1, Capn2, Cav1, Cbfb, Ccn2, Ccnd2, Ccnl1, Cct6a, Cdc42, Cdc50b, Cdh11, Cfl1, Cggbp1, Chmp4b, Chodl, Clic4, Col26a1, Cop1, Crabp2, Crip1, Csrp2, Ctbp1, Cyb5a, Cyc1, Ddit4,
Ddx3y, Dhx15, Dkk2, Dnm3os, Dsp, Dusp6, Dynlt1a, Eef1a1, Eef1b2, Eid1, Eif1, Eif3e, Eif5a, Emp1, Enpp2, Epha3, Evi5, Ezh2, F13a1, Fabp5, Fnbp1l, Frmd4a, Fstl1, Fus, Gal,
Gap43, Gjb2, Gltp, Gm10268, GM19420, Gm2710, Gm3150, GM3601, Gm3892, Gm4076, Gm5526, Gm5805, Gulp1, H1f0, H2ac23, Hba-a1, Hba-x, Hbb-b1, Hbb-y, Hmga2, Hmgb1, Hmgn2-ps1, Hnrnpa0, Ier3, Igfbp2,
Irf6, Itga6, Ivns1abp, Josd1, Jpt1, Jund, Kctd12, Kctd15, Kdelr2, Khdrbs1, Kpna2, Krt14, Krt15, Krt5, Krt6a, Lmnb1, Lmo4, LOC100048552, LOC100503055, LOC100504949, Lsm8, Ly6d, Malat1, Map1b, Marcksl1,
Mark3, Mettl14, Mettl9, Mex3c, Mff, Mir100hg, Mki67, Mpped2, Msx1, Myh9, Myl9, Ndufa13, Ndufa2, Nek9, Nnat, Nono, Npm1, Nr2f1, Nrep, Pabpc1, Paics, Pappa2, Pax3, Pcyox1, Pdap1,
Pdcd10, Pdcd5, Pdcl3, Penk, Perp, Pitx2, Pkp1, Plce1, Postn, Ppia, Ppp1r3b, Prdx2, Prmt1, Psma2, Psma5, Psmc4, Psmd6, Psmd8, Pthlh, Ptn, Pxdn, Rab14, Rab5c, Rasl11b, Rbbp4,
Rbp1, Rheb, Rian, Rnf145, Rnf187, Rpl13, Rpl17, Rpl17-ps10, Rpl21, Rpl22, Rpl22l1, Rpl23a, Rpl27a, Rpl28, Rpl31, Rpl32, Rpl34, Rpl35a, Rpl36, Rpl36a, Rpl37rt, Rpl39, Rpl8, Rps10, Rps11,
Rps13, Rps15, Rps15a, Rps18, Rps18-ps6, Rps20, Rps21, Rps23, Rps24, Rps27a, Rps27rt, Rps28, Rps29, Rps3a1, Rps4x, Rps7, Rps8, Rpsa, Selenom, Selenow, Sema3d, Serbp1, Skp1, Smim48, Sostdc1,
Sparcl1, Spry1, Stmn1, Stmn2, Stmp1, Tagln, Tax1bp3, Tceal9, Tcf12, Tfap2b, Tkt, Tmem14c, Tmem181b-ps, Tmem26, Tmsb10, Tmsb4x, Tomm6, Tpm4, Tprg1l, Tpt1, Tspan13, Tuba1a, Tubb2a-ps2, Tubb2b, Tubb5,
Tug1, Twist2, Txn1, U2af1, Ube2s, Wif1, Wnt11, Wsb1, Ybx1, Zbtb35, Zc3h15, Zfp36l1, Zfp384, Zfp932

Down-regulated or lower (336):
1810055G02Rik 2410006H16Rik 9530068E07Rik 9630010G10Rik A430108E01RIK Acta1 Actc1 Adamts20 ADSS Agtr2 Alad Aldh1a1 Aldh1a7 Alpl Ampd2 Ankrd50 Arf1 Arf4 Arf5 Arhgdia Aspn Atp10d Atp5pd Atp6v0c B230214O09Rik
Bambi Banf1 BC023969 Bcap31 Bglap2 Bgn Bsg Bud31 C78339 Cadm1 Calm2 Calr Calu Cbr2 Ccdc80 Ccp110 Cd276 Cd81 Cdkn1c Cdo1 Cfap126 Cfap36 Cfdp1 Cgref1 Ckap4
Clec11a Clptm1l Cnn2 Col11a1 Col11a2 Col16a1 Col1a1 Col1a2 Col2a1 Col3a1 Col5a1 Col5a2 Col6a1 Col6a2 Col6a3 Col9a1 Copb2 Copz2 Cox6a1 Cox7a2 Coxfa4 Cpe Creb3l1 Crtap Csde1
Ctdsp1 Cthrc1 Ctsk Dad1 Dcn Ddost Ddx3x Deup1 Dlk1 Dmac1 Dmp1 Dnm1 Dsel Dynlrb2 Efhd2 Eif2s3x Eif3f Eln Elovl5 Eno1b Erdr1x Ero1a Etfa Fat1 Fbln5
Fkbp10 Fkbp7 Fkbp9 Fn1 Ftl2-ps Glo1 Gm10269 Gm11847 Gm12481 Gm16374 Gm2897 Gm3373 Gm5643 Gm8225 Gnai2 Gnb1 Gpc3 Gpx8 Gsn Gstm5 Gstp1 Gt(ROSA)26Sor Gtf2e2 Gxylt2 H19
H2ax Hexa Hsp90aa1 Hsp90ab1 Hsp90b1 Hspa8 Hspd1 Hspe1 Hsph1 Hycc1 Dap Iars1 Ibsp Ifitm5 Ift22 Igf1 Igf2 Igfbp3 Impdh2 Irx3 Islr Isyna1 Itm2a Itm2b Kazald1
Kcnk6 Kdelr3 Kera Klf4 Laptm4a Ldha Lhx8 LOC100047604 LOC100505088 Lox Loxl1 Lrrc23 Lum Manf Marchf8 Mdh2 Mdk Mef2c Mest Mfap4 Mmp2 Morf4l1 Morf4l2 Mrpl24 Mtch1
Myb Myh3 Myl1 Mylpf Naca Nae1 Ndn Ndufa3 Ndufb11 Ndufs2 Nnt Nop10 Npc2 Nptn Nudc Oat Ogn Olfml3 Omd Ostc P3h3 P3h4 P4ha1 P4ha2 P4hb
Panx3 Pbdc1 Pcolce Pcp4 Pcsk6 Pdgfrl Pdia3 Pdia6 Pebp1 Peg3 Pfn1 Pgm5 Phpt1 Pkdcc Plagl1 Plod2 Pls3 Ppib Ppic Ppm1g Prpf8 Prss22 Prss35 Cap1 Psmb7
Pth1r Ptma Pmp22 Pycr1 Rabac1 Rack1 Rcn1 Rcn2 Rcn3 Rdx Reep5 Rnaset2a Rpl14 Rpl15 Rpl19 Rpl26 Rpl31-ps12 Rpl36al Rpl38 Rpl4 Rpl7a Rplp0 Rplp1 Rplp2 Rpn1
Rpn2 Rps16-ps2 Rps19 Rps25 Rps27l Rps6-ps4 Rps9 Rrbp1 Rsph3b Ruvbl2 Sar1a Sar1b Satb2 Sec22b Sec23a Sec31a Selenop Serp1 Serpine2 Serpinf1 Serpinh1 Sfrp1 Sfrp2 Sgms2 Spp1
Sh3pxd2a Shox2 Slc8a3 Smim14 Snhg6 Snord47 Snrnp27 Snx3 Sp7 Sparc Spcs1 Spcs2 Srm Srp54a Srsf1 Srsf5 Ssr2 Ssr3 Sumo2 Surf4 Tbrg1 Tcea1 Tcp1 Tent5a Tia1
Tmed2 Tmed9 Tmem107 Tmem119 Tmem132a Tmem176b Tmem263 Tmem41a Tnn Tnnc1 Tnnc2 Tpi1 Tppp3 Trrap Tspan3 Tuba1b Twist1 Txndc5 Ubb-ps Ubc Uba52 Uqcrc1 Uqcrfs1 Uqcrh Uso1
Vasn Vcp Vdac1 Vim Vkorc1 Xist Yipf5 Ywhae Zfhx4 Zfp275 Zfta

Study: GSE11400
